# LJP009 MCF7 24H-KIN001-055-1.11

Organism: Homo sapiens
Source: Enrichr library LINCS L1000 Chem Pert
Set type: genes differentially expressed after treatment with a drug or compound
Resource: https://clue.io/

Up-regulated or higher (39):
- DRC9 (dynein regulatory complex subunit 9)
- NMT2 (N-myristoyltransferase 2)
- CPM (carboxypeptidase M)
- CSGALNACT1 (chondroitin sulfate N-acetylgalactosaminyltransferase 1)
- TMEM176B (transmembrane protein 176B)
- PDE4B (phosphodiesterase 4B)
- HOXC6 (homeobox C6)
- BECN1 (beclin 1)
- DEPP1 (DEPP autophagy regulator 1)
- TRIM2 (tripartite motif containing 2)
- MYO6 (myosin VI)
- MMP7 (matrix metallopeptidase 7)
- MT1X (metallothionein 1X)
- MTUS1 (microtubule associated scaffold protein 1)
- TXNIP (thioredoxin interacting protein)
- GABRP (gamma-aminobutyric acid type A receptor subunit pi)
- EZR (ezrin)
- ALDH3A2 (aldehyde dehydrogenase 3 family member A2)
- MME (membrane metalloendopeptidase)
- MT1F (metallothionein 1F)
- SGK1 (serum/glucocorticoid regulated kinase 1)
- CHI3L1 (chitinase 3 like 1)
- AKAP12 (A-kinase anchoring protein 12)
- RRAS2 (RAS related 2)
- MT1E (metallothionein 1E)
- TBX3 (T-box transcription factor 3)
- APOD (apolipoprotein D)
- RARRES1 (retinoic acid receptor responder 1)
- FXYD5 (FXYD domain containing ion transport regulator 5)
- GDF15 (growth differentiation factor 15)
- RAC2 (Rac family small GTPase 2)
- ZEB1 (zinc finger E-box binding homeobox 1)
- EML3 (EMAP like 3)
- MMP12 (matrix metallopeptidase 12)
- PAX5 (paired box 5)
- EIF4G1 (eukaryotic translation initiation factor 4 gamma 1)
- MT1M (metallothionein 1M)
- KRT17 (keratin 17)
- RPS6KA1 (ribosomal protein S6 kinase A1)

Down-regulated or lower (34):
- PHLDA1 (pleckstrin homology like domain family A member 1)
- C6orf62 (chromosome 6 open reading frame 62)
- PDGFC (platelet derived growth factor C)
- ADA2 (adenosine deaminase 2)
- ABCC4 (ATP binding cassette subfamily C member 4 (PEL blood group))
- CPA3 (carboxypeptidase A3)
- SCNN1A (sodium channel epithelial 1 subunit alpha)
- DEFB1 (defensin beta 1)
- NACC2 (NACC family member 2)
- CRISP3 (cysteine rich secretory protein 3)
- NREP (neuronal regeneration related protein)
- SORL1 (sortilin related receptor 1)
- KIT (KIT proto-oncogene, receptor tyrosine kinase)
- WT1 (WT1 transcription factor)
- SERPINI1 (serpin family I member 1)
- FZD5 (frizzled class receptor 5)
- PBX1 (PBX homeobox 1)
- KAZN (kazrin, periplakin interacting protein)
- PRUNE2 (prune homolog 2 with BCH domain)
- GPM6B (glycoprotein M6B)
- PRKCI (protein kinase C iota)
- PPP1R3C (protein phosphatase 1 regulatory subunit 3C)
- RAP2A (RAP2A, member of RAS oncogene family)
- ARL4C (ARF like GTPase 4C)
- GAS6 (growth arrest specific 6)
- SH3BGRL (SH3 domain binding glutamate rich protein like)
- IGF1R (insulin like growth factor 1 receptor)
- GALNT3 (polypeptide N-acetylgalactosaminyltransferase 3)
- MAL (mal, T cell differentiation protein (MAL blood group))
- SSH1 (slingshot protein phosphatase 1)
- NIBAN1 (niban apoptosis regulator 1)
- HSPB8 (heat shock protein family B (small) member 8)
- RNASE1 (ribonuclease A family member 1, pancreatic)
- VAMP8 (vesicle associated membrane protein 8)
